Organism: Rattus norvegicus
Source: Enrichr library DrugMatrix
Set type: genes differentially expressed in rat or human cells and tissues after a compound
Resource: https://ntp.niehs.nih.gov/drugmatrix/

Up-regulated or higher (308):
Acadvl, Acp5, Acta1, Actl6a, Actn3, Adam15, Adora1, Agl, Aif1, Akt2, Alad, Alas2, Aldh16a1, Alox15, Alox5ap, Anapc15, Anapc2, Ap2m1, Apeh, Apoa1, Apoe, Arap1, Arf5, Arhgef7, Arid2,
Arl4a, Asns, Atg101, Atosb, Atp1a3, Atp5f1d, Atp5mc2, Atp5pb, Atp6v1c1, Bach1, Banf1, Bap1, Bcas2, Bloc1s2, Bnip3l, Brd2, Bsdc1, Bsg, C1qa, C1qb, Ca3, Canx, Capn9, Carhsp1, Casq1,
Cavin3, Cc2d1b, Ccr5, Cd36, Cd63, Cdc42, Cdr2, Chd3, Cited4, Ckm, Cmtm7, Cndp1, Coa5, Col1a1, Col5a1, Col9a2, Commd4, Copb2, Cops9, Coq7, Coro1b, Cotl1, Cox14, Cox19, Cox6a2,
Cox8b, Creb1, Creg1, Csde1, Ctbp1, Cyp1b1, Dctpp1, Ddi2, Dennd4b, Dhrs1, Dhrs11, Dnase1l3, Dusp2, Dynll1, Eif3g, Eif4e2, Eif4ebp1, Emc6, Erp29, Farsb, Fbxw11, Fcna, Fmnl1, Fth1, Gadd45gip1,
Gar1, Gata1, Gatad2b, Gda, Git2, Gpc1, Gpx3, Grn, Gss, Gstp1, Gtf2b, Gtf3c1, H1f0, Hal, Hbs1l, Hcfc1r1, Hemgn, Hip1r, Hipk1, Hmgb2, Hmox1, Hspa8, Hspb6, Iah1, Ibsp,
Id3, Idh3g, Ikzf5, Isca1, Isca2, Itm2c, Kansl2, Kat2b, Kcnn4, Khk, Kifc1, Pnp, Kmt2b, Kmt5c, Lamp1, Lamtor1, Larp7, Lbr, Ldha, Lgals3bp, Lig1, LOC100912041, Lrg1, Lsp1, Maf1,
Maml3, Map2k5, Mbd3, Mcpt1, Mgat3, Minpp1, Mkrn1, Mob2, Mpp1, Mpst, Mrpl10, Mrpl16, Mrpl17, Mrps25, Msrb1, Mxd3, Mybl2, Mybpc1, Mybpc2, Myo1g, Myot, Nap1l4, Naxe, Ndufb8, Ndufs7,
Nedd8, Nkg7, Npc2, Nrep, Nudt21, Odc1, Orm1, Papss1, Pbx2, Pcna, Pcsk7, Pdlim3, Pgls, Phospho1, Pklr, Pmvk, Polr1h, Ppp1ca, Ppp1cc, Ppp1r18, Ppp1r9b, Ppp3ca, Prdx1, Prdx2, Prf1,
Prkag1, Prph, Prpsap2, Psma6, Psmb10, Psmb3, Psmb7, Psmb9, Psmc5, Psmd11, Psmd13, Psmd3, Psmd4, Psmd6, Psme1, Ptp4a3, Ptpn7, Pttg1ip, Puf60, Rai14, Rapsn, Rbck1, RGD1563521, Rgr, Rhoc,
Rhog, Rmnd5a, Rnf10, Rnf114, Rnf5, Rnh1, Rpl12, Rpl21, Rpl39, Rps10, Rps15, Rps17, Rraga, S100a9, Sae1, Samm50, Sar1b, Scoc, Sdf2l1, Sdhb, Selenbp1, Selenop, Selenow, Septin1, Serp1,
Sert1, Sft2d1, Slc16a1, Slc25a3, Slc25a4, Slc48a1, Slc6a18, Slc7a7, Slpi, Smad5, Smco4, Snrpa, Sparc, Spc24, Srd5a3, Srrm1, Srsf5, Stmp1, Stx1b, Swi5, Syk, Taldo1, Tgfbr1, Thpol1, Timm13,
Tle5, Tmbim6, Tmem134, Tmem14c, Tmem176a, Tmem222, Tmem256, Tmem38a, Tmpo, Tnfsf12, Tnni2, Tor1aip1, Tpsb2, Tpt1, Trir, Trrap, Tuba1b, Tubb5, Tyrobp, Ube2z, Ucp2, Unc119, Usf2, Usp2, Usp3,
Usp5, Vps29, Wbp2, Wdr45, Ypel3, Ywhag, Zfp414, Zmat2

Down-regulated or lower (292):
Prr13, Rpl6, Cdkn2c, Ran, Rbm8a, Pcbp1, Dalrd3, Lage3, Prg2, Rps20, Tollip, Ddx39a, Tcp1, Eri1, Hp, Ptpa, Slc40a1, Tmed9, Acyp1, Zup1, Rpsa, Dnajc9, Chchd3, Hopx, Psme2,
Son, Cxcl12, Tcp11l2, Arhgap11a, Txn1, C17h6orf62-ps1, Hnrnpa1, Lig4, Pgk1, Gmfg, Fgl2, Gripap1, Ywhah, Tpm4, Ypel4, Ceacam1, Gdi2, Vwf, Mki67, Rrp7a, Tmcc2, Vps51, Cnot10, Tnfsf13, Cd74,
Glul, Usp14, Smap2, Tln1, Ube2b, Rnaset2, Sdf4, Derl1, Vim, Anxa1, Msl1, Eef1b2, Cd37, Urod, Wdr1, Snrpel1, Fam111a, Clta, Xpo7, Zfp36l2, Ccna2, Sdcbp, Snrpb, Lyz2, Uhrf2,
Fam174a, Atp5f1c, Rbm3, Dnmt1, Bst1, Usp33, Fam117a, Ndel1, Stmn1, Ptpn11, Selenoh, Sh3bgrl3, Cd48, Cdc50a, Cdca4, Nme2, Hsbp1, Bcap31, Serf2, Afg3l2, Usp32, Eif5b-ps1, Psmc2, Akap17a, Mier1,
Kel, Fech, Dstn, Pecr, Dync1i2, Kcna2, Sltm, Snx5, Gclc, Ldhal1, Atp6ap2, Rnps1, Gabarap, Rpl10a, Rab27a, Glod5, Os9, Tspan3, Cr1l, Lyl1, Hdac1, Ptpn6, Ccni, Vdac3, Sod2,
Mrps5, Rps8, Brox, Tm9sf1, Spcs3, Serbp1, Myh9, Calm3, Nomo1, Sec23b, Itpa, Racgap1, Ivns1abp, Rnf130, Rpl10, Dennd5a, Rbm10, Rasa3, Trappc13, Tmem50a, B3GNT1, Fcnb, Pacc1, Ankrd10, Ybx3,
H2ax, Rpl32, Tagln2, Wipf1, HIAT1, Mrfap1, Ca2, Srgn, LOC120102456, Adora3, Mta2, Hrg, Hmga2, Hspa5, Irak1, Btf3, Inhbe, Eif2s2, Auh, Sec11a, Syvn1, Ccl6, Mmp14, Phf2, Sdhd,
Uba2, Septin5, Hnrnpk, Arhgdib, Uqcrh, Akt1, Diaph1, Stt3b, Rack1, Rps19, Rere, Cdipt, Coxfa4l3, Ssr2, H2az2, Memo1, Haus4, Hspe1, Vps72, Topbp1, Hnrnpm, Ube2j2, Sertad2, Snw1, Bpgm,
Tfrc, Ptcd3, Ttyh3, Ubl3, Zc3h15-ps3, Rab24, Lsm14a, Slc30a9, Calm2, Rab6a, Fbl, Jchain, Ankrd13c, Snrnp27, Rps6, Ap1s2, Hp1bp3, Emb, Rmi1, Sypl1, Cd44, Rpl23, Atp5mf, Wdr13, Mgst1,
Nfe2, Hmgb1, Selenof, Mthfd2, Rps11, Cxxc5, Mknk1, Tmed2, Top1, Macroh2a1, Use1, Tbce, Stard7, Atp2b1, Ddx6, Cfl1, Rbm39, Skap2, Msl2, Sptbn1, Dusp7, Pon2, Incenp, Mxd4, Nup107,
Rpia, Xpo1, Tmed7, Igfbp5, Tacr1, Atp5f1a, Ncapd2, Ilk, Rrm1, Ltap1, Churc1, Tsc22d4, LOC685548, Guk1, Thada, LOC366772, Cnppd1, Eif5, Cavin2, Pum2, Lgals3, Arrb2, Stk10, Kdelr2, Ranbp9,
Npy, Plac8, Nop53, Cdv3l1, Tardbp, Cd53, Atp6v1a, Ip6k1, Rbbp7, Popdc2, Zfand6, Cd2bp2, Hmbs, S100a4, Commd8, Trim27, Hmgn1

Gene set: Azathioprine-20 mg/kg in Corn Oil-Rat-Bone marrow-1d
